Set: CPC012 NEU 24H-st056792-10.0
Species: Homo sapiens
Database: Enrichr library LINCS L1000 Chem Pert
Set type: genes differentially expressed after treatment with a drug or compound
Resource: https://clue.io/

Up-regulated or higher (58):
MTMR7, PHGDH, LMX1B, RFX1, IL6ST, CTF1, IL17RC, PNP, ICAM3, INHBE, ZNF10, ARHGDIA, PTK2B, TRPM3, ITGA2B, KIF18B, ZNF287, IL21R, TAF1A, ZNF329, AOX1, IL16, KRT5, UTP14A, LDB3,
CTBP2, GOLGA2, MEIS3P1, XK, MT1G, NBR1, CD4, EYA2, RAD50, NOC2L, CTRB2, KPNB1, KCND3, AKAP13, FAM234B, CEP104, NXT1, GAPDH, ANGEL2, RPAP1, METTL4, ADRA1A, MAP2K2, ATN1, CYP2R1,
INF2, CYCS, NQO2, OGFRL1, KCNK5, NOX4, CDKN1B, NR0B2

Down-regulated or lower (76):
ACBD3, ACSF2, ACTL7A, ADAM28, ADM, AGRN, AICDA, ALDH4A1, ANK2, ANKRD49, AP3S2, ARHGAP15, ARID4B, ARPP19, ARTN, ATP2A3, ATP6V1C1, BAD, BEND5, C6orf62, CALM1, CALML5, CD27, CDC25A, CDC25B,
CDC5L, CEACAM5, CEP68, CIB2, CLIC4, CNOT4, CNPY2, CREB1, DCAF6, DSP, EPHX2, ESYT1, ETAA1, FAM149B1, FMO2, GGA2, GP2, GRM5, HADHB, HCG4, HOXB8, HSPA1A, ID2, IDH2, IGF1R,
ILK, KCNAB1, LSR, MIA2, MROH9, MX2, MYL9, NR3C1, NR3C2, PGRMC1, POU4F2, PPIB, SLC25A16, STK10, TGFBR2, TIMM17B, TWF2, UTP25, ZNF783, ZNF79, ZNF862, ZNHIT2, ZNHIT6, ZSCAN12, ZSCAN16,
ZYX
